AA-03-QM41_0.01uM
Homo sapiens, Harmonizome dataset NIBR DRUG-seq U2OS MoA Box Gene Expression Profiles

Dose=0.01uM, Angiogenesis Inhibitors;Inhibitors of Signal Transduction Pathways;IGF-1R Inhibitors targeting IGF1R (Novartis)

Set type: drug perturbation
Association: gene-drug perturbation associations by differential expression of gene following drug perturbation
Measurement: gene expression by RNA-seq

Increased expression (12):
FAU, BUD31, RPL37A, RPS5, MYL6, POLR2L, MYL2, RPLP2, MRPL52, RPL35A, RPL18A, SNRPD2

Decreased expression (5):
- CENPF (centromere protein F)
- ARF6 (ARF GTPase 6)
- PTDSS1 (phosphatidylserine synthase 1)
- ABHD4 (abhydrolase domain containing 4, N-acyl phospholipase B)
- TRIM11 (tripartite motif containing 11)
